# LJP006 MDAMB231 24H-torin-1-10

Organism: Homo sapiens
Source: Enrichr library LINCS L1000 Chem Pert
Set type: genes differentially expressed after treatment with a drug or compound
Resource: https://clue.io/

Up-regulated or higher (103):
- ABCA1 (ATP binding cassette subfamily A member 1)
- ACTA2 (actin alpha 2, smooth muscle)
- ADAM10 (ADAM metallopeptidase domain 10)
- AHNAK2 (AHNAK nucleoprotein 2)
- ALDH3B1 (aldehyde dehydrogenase 3 family member B1)
- AMDHD2 (amidohydrolase domain containing 2)
- BCL6 (BCL6 transcription repressor)
- BHLHE41 (basic helix-loop-helix family member e41)
- CBLB (Cbl proto-oncogene B)
- CD55 (CD55 molecule (Cromer blood group))
- CDKN1C (cyclin dependent kinase inhibitor 1C)
- CHI3L1 (chitinase 3 like 1)
- CHMP4A (charged multivesicular body protein 4A)
- CRISPLD2 (cysteine rich secretory protein LCCL domain containing 2)
- CSTB (cystatin B)
- CTSA (cathepsin A)
- CTSH (cathepsin H)
- DCN (decorin)
- DEPP1 (DEPP autophagy regulator 1)
- DNAJB2 (DnaJ heat shock protein family (Hsp40) member B2)
- DOK5 (docking protein 5)
- DUSP3 (dual specificity phosphatase 3)
- EFEMP1 (EGF-like fibulin extracellular matrix protein 1)
- F13A1 (coagulation factor XIII A chain)
- FOSL2 (FOS like 2, AP-1 transcription factor subunit)
- FOXO4 (forkhead box O4)
- GAB2 (GRB2 associated binding protein 2)
- GADD45A (growth arrest and DNA damage inducible alpha)
- GADD45B (growth arrest and DNA damage inducible beta)
- GPNMB (glycoprotein nmb)
- GPR137B (G protein-coupled receptor 137B)
- GRN (granulin precursor)
- GUSBP3 (GUSB pseudogene 3)
- HBP1 (HMG-box transcription factor 1)
- HES1 (hes family bHLH transcription factor 1)
- HLA-DPA1 (major histocompatibility complex, class II, DP alpha 1)
- HMOX1 (heme oxygenase 1)
- HS1BP3 (HCLS1 binding protein 3)
- ICAM1 (intercellular adhesion molecule 1)
- IGFBP3 (insulin like growth factor binding protein 3)
- IL1R1 (interleukin 1 receptor type 1)
- IRS2 (insulin receptor substrate 2)
- ITGAV (integrin subunit alpha V)
- ITGBL1 (integrin subunit beta like 1)
- KDELR3 (KDEL endoplasmic reticulum protein retention receptor 3)
- KLHL24 (kelch like family member 24)
- LGALS3 (galectin 3)
- LOC100505650
- LPCAT1 (lysophosphatidylcholine acyltransferase 1)
- LXN (latexin)
- MAP1LC3B (microtubule associated protein 1 light chain 3 beta)
- MLPH (melanophilin)
- MME (membrane metalloendopeptidase)
- MYL9 (myosin light chain 9)
- N4BP2L2 (NEDD4 binding protein 2 like 2)
- NEFL (neurofilament light chain)
- NEU1 (neuraminidase 1)
- NOTCH2NLA (notch 2 N-terminal like A)
- NPC1 (NPC intracellular cholesterol transporter 1)
- NPR1 (natriuretic peptide receptor 1)
- NUPR1 (nuclear protein 1, transcriptional regulator)
- PBXIP1 (PBX homeobox interacting protein 1)
- PELI2 (pellino E3 ubiquitin protein ligase family member 2)
- PGGHG (protein-glucosylgalactosylhydroxylysine glucosidase)
- PIK3IP1 (phosphoinositide-3-kinase interacting protein 1)
- PLEKHA5 (pleckstrin homology domain containing A5)
- PLIN2 (perilipin 2)
- PLN (phospholamban)
- PNRC1 (proline rich nuclear receptor coactivator 1)
- PRUNE2 (prune homolog 2 with BCH domain)
- PSAP (prosaposin)
- RALA (RAS like proto-oncogene A)
- RARRES1 (retinoic acid receptor responder 1)
- RARRES2 (retinoic acid receptor responder 2)
- RHOQ (ras homolog family member Q)
- RRAGD (Ras related GTP binding D)
- RSRP1 (arginine and serine rich protein 1)
- RTN2 (reticulon 2)
- SAT1 (spermidine/spermine N1-acetyltransferase 1)
- SDCBP (syndecan binding protein)
- SFRP4 (secreted frizzled related protein 4)
- SFTPA2 (surfactant protein A2)
- SKAP2 (src kinase associated phosphoprotein 2)
- SLC16A6 (solute carrier family 16 member 6)
- SLC34A2 (solute carrier family 34 member 2)
- SNHG32 (small nucleolar RNA host gene 32)
- SOD2 (superoxide dismutase 2)
- SQSTM1 (sequestosome 1)
- SULF1 (sulfatase 1)
- SULT1A1 (sulfotransferase family 1A member 1)
- TFPI (tissue factor pathway inhibitor)
- TGM2 (transglutaminase 2)
- TPM1 (tropomyosin 1)
- TPM2 (tropomyosin 2)
- TPP1 (tripeptidyl peptidase 1)
- TSC22D3 (TSC22 domain family member 3)
- VAT1 (vesicle amine transport 1)
- VCAN (versican)
- VEGFA (vascular endothelial growth factor A)
- VPS13C (vacuolar protein sorting 13 homolog C)
- WASHC4 (WASH complex subunit 4)
- ZHX2 (zinc fingers and homeoboxes 2)
- ZMIZ1 (zinc finger MIZ-type containing 1)

Down-regulated or lower (97):
ADCY1, ANPEP, AOC1, APOBEC3B, ASF1B, ATF5, BUB1, CAV1, CCNA2, CCND2, CCNF, CDC25A, CDC45, CDC6, CDK1, CDK5R1, CENPU, CLTB, CTPS1, DHFR, DNAJC9, DTL, DUT, EBP, EED,
EIF4E, EIF5A, EXO1, EZH2, FABP1, FANCI, FEN1, FOSL1, GAL, GGH, GINS1, GINS2, GTSE1, H4C3, HSPA4L, ICMT, IGL, ITM2A, KIF11, KLK10, LBR, LMNB2, MALL, MCM10, MCM2,
MCM3, MCM4, MCM5, MCM6, MCM7, MELK, MKI67, MMP9, MYB, MYBL1, MYBL2, MYCBP, NAT1, NCAPG, NDC80, NELL2, NSD2, PCK1, PCLAF, PCNA, PHLDA1, PLAC8, PLK1, PLOD2, PLS1,
PRIM1, PRKAR2B, RANBP1, RFC3, RRM2, RTN1, SERPINE2, SHCBP1, SMC2, SPRR1A, STMN1, SUB1, SUV39H1, TFAP2B, TFF3, TK1, TMEM109, TMPO, TUBG1, UBR7, VRK1, ZWINT
